Gene set: CPC006 VCAP 24H-pp-110-22.2
Species: Homo sapiens
Database: Enrichr library LINCS L1000 Chem Pert
Set type: genes differentially expressed after treatment with a drug or compound
Resource: https://clue.io/

Up-regulated or higher (31):
TBX10, ITSN1, EPS8, PVALB, GCLC, BHLHE40, CRY2, CRTC3, FOXD3, NR4A3, SMNDC1, INTS3, MALT1, PNLIPRP2, SFRP1, CFAP68, RPA1, ANAPC5, ALDH3B1, MAGOHB, FUBP1, JPH3, NR0B1, XRCC4, CD24,
NR0B2, LMX1B, DGCR6L, HSPA1L, FAM234B, DNMT1

Down-regulated or lower (62):
IGFBP2, TUBB6, APOE, FKBP15, CDKN2D, BAD, ATP5MJ, GFAP, DAXX, MYL9, CA12, DSN1, FGG, CDKL5, LYRM1, DLK2, NOTCH1, IQGAP1, TARBP1, CDC16, CD86, B3GAT3, NAXD, ARHGAP28, AP3S2,
GUCA2B, ESRRA, ADD3, AGRN, KIFBP, LAGE3, ASGR1, IGFBP1, GFI1B, ANK3, ASB1, OXCT1, CEP97, ZC2HC1C, COL5A1, DNAJC9, BABAM2, FOXD2, COPE, HROB, ITGB5, CCND2, ARHGAP25, PAK4, ASMT,
GRK3, TRAPPC14, AKT1, PLS1, CASP10, ANXA11, CDK2, DENR, PSME2, EGFR, GTF2E2, SMARCA4
